# Crem KO mouse GSE29593 sample 2559

Organism: Mus musculus
Source: Enrichr library Gene Perturbations from GEO
Set type: genes differentially expressed after knockdown, knockout, mutation or overexpression of the named gene
Resource: http://www.ncbi.nlm.nih.gov/geo/

Up-regulated or higher (61):
- Abcb11 (ATP-binding cassette, sub-family B member 11)
- Acmsd (amino carboxymuconate semialdehyde decarboxylase)
- AI504432 (expressed sequence AI504432)
- Akap14 (A kinase anchor protein 14)
- Asprv1 (aspartic peptidase, retroviral-like 1)
- Awat1 (acyl-CoA wax alcohol acyltransferase 1)
- BC061237 (cDNA sequence BC061237)
- Cd5 (CD5 antigen)
- Ces1a (carboxylesterase 1A)
- Chrna7 (cholinergic receptor, nicotinic, alpha polypeptide 7)
- Clec4a4 (C-type lectin domain family 4, member a4)
- Cmah (cytidine monophospho-N-acetylneuraminic acid hydroxylase)
- Cwh43 (cell wall biogenesis 43 C-terminal homolog)
- Cyp2c29 (cytochrome P450, family 2, subfamily c, polypeptide 29)
- Cyp2c66 (cytochrome P450, family 2, subfamily c, polypeptide 66)
- Cyp2c70 (cytochrome P450, family 2, subfamily c, polypeptide 70)
- Cr2 (complement receptor 2)
- E330034G19Rik (RIKEN cDNA E330034G19 gene)
- Elapor2 (endosome-lysosome associated apoptosis and autophagy regulator family member 2)
- Enpp3 (ectonucleotide pyrophosphatase/phosphodiesterase 3)
- Epgn (epithelial mitogen)
- Fam47c (family with sequence similarity 47, member C)
- Frmd3 (FERM domain containing 3)
- Gm5800 (predicted gene 5800)
- Gna15 (guanine nucleotide binding protein, alpha 15)
- Gpm6a (glycoprotein m6a)
- Grk3 (G protein-coupled receptor kinase 3)
- Hgd (homogentisate 1, 2-dioxygenase)
- Hnf1b (HNF1 homeobox B)
- Kcnh8 (potassium voltage-gated channel, subfamily H (eag-related), member 8)
- Klrg1 (killer cell lectin-like receptor subfamily G, member 1)
- Krt39 (keratin 39)
- Lgr5 (leucine rich repeat containing G protein coupled receptor 5)
- Lilrb4b (leukocyte immunoglobulin-like receptor, subfamily B, member 4B)
- Lipf (lipase F, gastric type)
- Ly96 (lymphocyte antigen 96)
- Melk (maternal embryonic leucine zipper kinase)
- Muc15 (mucin 15)
- Muc17 (mucin 17, cell surface associated)
- Nfe2l2 (nuclear factor, erythroid derived 2, like 2)
- Npl (N-acetylneuraminate pyruvate lyase)
- Oca2 (oculocutaneous albinism II)
- Or2ag15 (olfactory receptor family 2 subfamily AG member 15)
- Or6c203 (olfactory receptor family 6 subfamily C member 203)
- Or7e176 (olfactory receptor family 7 subfamily E member 176)
- Or7g35 (olfactory receptor family 7 subfamily G member 35)
- Pfkfb1 (6-phosphofructo-2-kinase/fructose-2,6-biphosphatase 1)
- Ppp4r3c1 (protein phosphatase 4 regulatory subunit 3C1)
- Prl3c1 (prolactin family 3, subfamily c, member 1)
- Dsc1 (desmocollin 1)
- Ros1 (Ros1 proto-oncogene, receptor tyrosine kinase)
- Samt4 (spermatogenesis associated multipass transmembrane protein 4)
- Scn7a (sodium channel, voltage-gated, type VII, alpha)
- Srrm4 (serine/arginine repetitive matrix 4)
- Sv2b (synaptic vesicle glycoprotein 2b)
- Tek (TEK receptor tyrosine kinase)
- Timp1 (tissue inhibitor of metalloproteinase 1)
- Tmem108 (transmembrane protein 108)
- Vmn1r43 (vomeronasal 1 receptor 43)
- Vmn1r44 (vomeronasal 1 receptor 44)
- Zc3h12c (zinc finger CCCH type containing 12C)

Down-regulated or lower (539):
Akap4, Lmnb2, Cst8, Tmem205, Rnpepl1, Usp44, Zdhhc25, 1700071K01Rik, Fscb, Shcbp1, Dgat2, Tmco2, Tex36, Clasp1, 4933405O20Rik, Abhd16b, Acsl5, Gm7168, Iqcf1, Ccdc187, Klk1b7-ps, Gsg1, Cdc14a, Pip5kl1, 1700029H14Rik,
Adam4, Noxred1, Tssk6, Ccdc91, Skp2, Kif2b, 1700012B07Rik, Tbc1d21, Cfap97d1, Hmgb4, Fam3b, Csnk2a2ip, Retreg1, Cstl1, Atad1, Iqcf4, Nqo2, Pfn3, Fabp12, Irf6, Isg20l2, Camk4, Saxo1, Prr30, Lemd1,
Ubl4b, Prss55, Zfp72, Spag4, Garin2, Prss51, Jazf1, 4930596D02Rik, Kif2c, Plac8, Pknox2, Stambpl1, 4930523C07Rik, Gm20557, Lrrc8b, Dnajb8, Actl7a, Wbscr25, Ccser2, Cd46, Spata31g1, Plcz1, Abi3, Spata31d1d, Ppp2r2b,
Mgat4f, Usp25, Atp8a2, Grip1, Tex24, Tesl1, Atp1b3, Knstrn, Gm9, Pdpk1, Gata3os, Ropn1, Garin1a, Ccin, Cpeb3, Glt6d1, 4933436I01Rik, Acsl1, Cylc1, 1700034E13Rik, Mroh5, Pla2g10, Vmn2r-ps11, Ttc7, Slfnl1,
Ist1, Tsks, Adtrp, Adora3, Asb12, Pde1a, Ppp1r2-ps9, Lelp1, 1700067P10Rik, AY702102, 4930563M21Rik, Fbxo24, Rnf133, 1700013G24Rik, D030028M11Rik, Spaca1, Nudt16l2, Clmn, Slc44a5, Misfa, Plac8l1, 1700009N14Rik, Tstd3, Rbm4b, Ppp1r2-ps7,
Trim66, Akap19, Rnf24, Hemgn, Plbd1, Prm3, Dema1, Klk1b8, Pwwp2b, M1ap, Lrrd1, Kcnab3, Ppm1j, Spmip5, Crem, 1700120K04Rik, 1700003F12Rik, 4921517D22Rik, Fam209, Spata46, 1700010H22Rik, Rassf9, Cabs1, Trim42, Ccdc28a,
1700056E22Rik, Adam6a, Tssk3, Cacul1, Asns, Pxk, Tmco5b, Osgin1, Herpud1, Rnf148, Septin4, Spem1, Dydc2, Fam53c, Inpp1, Spaca7, Adat2, H2bl1, 4930448K20Rik, Atp1a4, Lrrc57, Spaca9, Glt6d2, 1700020A23Rik, Defb33,
Tex29, Kif21b, Prox2, Lrrc52, 4933402J07Rik, Mical2, Vars1, Nt5c1b, Krabd5, Wdr19, Smim23, Ankrd53, Wdr64, Tssk5, Triml1, Bpifa3, 4933402N03Rik, Catsper3, Klf17, Fam243, Cldn13, Vav3, BC048507, Garin3, Stard10,
Fhdc1, Gm5901, Sppl2c, 1700009J07Rik, Creb3l4, Mir1956, BC049702, Gstt4, Lrrc74a, Dram1, Zc2hc1b, Ccdc202, 5031439G07Rik, Fbxo44, Dynlt5, Ubr7, Dynll2, Impdh2, Aknad1, Tex50, Gpi1, Dnah3, Slc36a3, Rhbdd1, Oaz3,
Tspan6, Lats2, Spmip10, Spmip3, Slc30a4, Gpd2, Iqcm, Rbm31y, Spata31d1a, Fam24a, Rffl, 1700008P02Rik, Tmem247, Tlcd4, Rab3il1, Sncaip, Ca2, Ubqln3, Cnbd2, Cd59b, Tmem210, Tnp2, Hsfy2, Ccdc33, Tex35,
Kcnu1, Cpxcr1, Hk1, Smok2b, P2rx3, Zcchc13, Tmco5a, BC055111, Tmem81, Plb1, Wmp, Atl3, 4930471G03Rik, Tmem144, Zdhhc19, Spatc1, Ndst4, Tmem269, Il31, Spata32, Lyzl6, Wbp2nl, Tuba4a, Capza3, Klk1b5,
Lrrc18, Catsper4, Ccdc159, Arrdc5, Glrx2, Akap1, 4921539E11Rik, Dapl1, Oxct2a, Slc16a7, Mroh7, Pdzd8, Izumo2, Spatc1l, Ccdc169, Fam24b, Spata31d1c, Spata31, Spmip4, Sort1, Reep6, Spmip6, Cct8l1, Fam187b, 1700011L22Rik,
4930533K18Rik, Fam170b, Prkar2a, Gpr15lg, Hmgb1-rs17, Prdx4, Ppm1a, Dbil5, Morn3, Uri1, Map2, Fundc2b, Spmip8, Gpat3, 1810024B03Rik, Gtsf1l, Fndc8, AI507597, Tssk2, Isg20, Prss58, Cyp39a1, 1700012A03Rik, Lmntd1, H2al3,
Cdyl, Nsun4, Dusp21, Gm136, Acot10, Tmem270, H2AFB1, Chrna5, Tex38, Fhl5, Spmip9, Smok2a, Mbd3l1, Efcab15, Tex48, Tnp1, Spz1, Tstd2, Tmsb15a, 4930522H14Rik, Adam29, Pappa, Eci3, Spata3, Saxo5,
Lpin1, Unc45b, Tmem184c, Dpysl3, Txndc8, Lrrc69, Trim80, Garin1b, Gm614, Tex55, Prm1, Zc3h11d, Tex13c1, 4930583K01Rik, Clmb, Tppp2, Hspa1l, BC100451, 4930584F24Rik, Rdh10, Agpat2, Smcp, Sufu, F5, Pkib,
Spata25, Pmis2, Or7a40, Garin5b, Znrf4, Rbm43, BC051628, Ccdc121, Ube2dnl2, Scamp1, Wwp2, Gramd2a, 4930407I10Rik, Pdk3, 4933411K16Rik, Dnajc5b, Spata9, Nemp2, Chd5, Tekt5, Actrt1, Iqcf3, Gapdhs, Sgf29, Habp4,
Herpud2, Peds1, Gm5334, Efcab12, Gm382, Flnb, Arl9, BC049635, Plekha6, BC049762, Slc25a41, Fimp1, Prkcq, Garin5a, Clpb, Prss37, Ccdc63, Cypt12, H2ap, Jup, Eqtn, 2810408A11Rik, Catsper1, Btg1c, Asb9,
Cby2, 1700019M22Rik, Banf2, Ccdc54, Prss52, Cd55, Akap3, Aif1, Adig, Clip1, Acsbg2, Asb17, Tex46, 1700031M16Rik, Spata31e2, Fbxo39, Rora, Iqcf5, Tfam, H1f9, Hyal5, Arhgef6, Syce2, Cdrt4, Sun5,
Acsbg3, Nipsnap3a, Best1, Osbp2, Cast, Pln, Pdzk1, Ube2j1, Prkcd, Clxn, Cimap1b, Dgkh, Myef2l, Gm4787, Ubqlnl, Mapre3, Ccdc27, Mex3d, Pp2d1, Tmem63c, Capza1b, Garin4, Jag1, Cst13, 4933411G06Rik,
1700016H13Rik, Spmap1, 1700022A21Rik, Spem2, Cimip2a, Bbx, Spaca7b, 1700001K23Rik, Ccdc6, Izumo1, Dcdc2c, Tescl, Ccdc185, 4921509C19Rik, Mgst2, Fam220a, Lyzl4, Azin2, 4932415M13Rik, Samd4, Calr3, Ell2, Scp2d1, Actrt2, Antxrl,
Or14j9, Ly6g6c, Spata18, H1f7, Rapgef5, Rangap1, Aqp7, Mgat4e, Dnajb7, Tex13a, 1700001K19Rik, BC048562, Pfkfb3, Lypla1, Tor1aip1, Galntl5, Tuba8, Gm527, Paqr5, Pim1, Ace, Stpg3, Mcu, Spam1, Csnk1g2,
Tmem239, Hdac11, Spata19, 1700001O22Rik, Dusp10, Slc25a37, Tnfaip2, Dyrk4, Arhgef2, Or6d12, 1700013D24Rik, Otub2, Rcc1, Tex44

Study: GSE29593
